Organism: Homo sapiens
Source: Harmonizome dataset CMAP Signatures of Differentially Expressed Genes for Small Molecules
Set type: small molecule perturbation
Association: gene-small molecule associations by differential expression of gene following small molecule perturbation
Measurement: gene expression by microarray

Increased expression (98):
AAGAB, ABCB9, ABCC4, AKAP17A, AKR1C2, AKT2, APAF1, ARNT, BAIAP2, BRD4, CBX2, CCDC88C, COQ7, CTAGE9, CYP1A1, CYP1B1, CYP2A6, DGAT1, DNAJA4, DST, DYNC2H1, ECE1, EED, EIF2AK1, EPHB4,
EPN2, EXOC7, GCHFR, GGA2, GIT2, GNG7, GRIN1, H2AC17, H2BC11, HAUS5, HDGFL3, HTT, IL15RA, INPP1, INPP4A, IRS2, ITPK1, JAG1, KCNG1, KIAA0930, KIF13B, KRIT1, LAMP1, LOC730101, LSM14B,
MAPK14, MAPRE2, MET, MLLT3, MOCS1, MRTFA, MT1G, MYT1, NBL1, NKX3-2, PATJ, PDK2, PLPP3, POFUT1, POLL, PPIL2, PPP6R2, PTCH1, PTPN11, PVT1, RAB3IL1, RANBP3, RARG, RIMS2, RPL35A,
RUFY3, SAPCD1, SCGB2A2, SDC3, SEMA4G, SETD4, SH3BP2, SIK2, SIRT3, SLC22A4, SLC24A3, SLC26A2, SPSB3, SUGP1, SYNRG, SYT17, TBC1D13, TFDP1, TOM1, TSC22D2, VEZT, ZER1, ZNF79

Decreased expression (96):
TMEM209 LAS1L ALPK1 EGLN3 ACIN1 LGALS3BP ZNF205 PCDHB3 KRT13 PLEKHO2 PIM2 THOP1 DUSP8 H2AC8 LOC390998 WDR76 VPS9D1 C6orf47 GPATCH3 VSIG10 MXD3 KAT2B HLA-J TMEM53 ELOVL4
CASC3 MRPL44 FAAP100 ANXA1 SHPK LRIG1 H3C2 VPS39 TMC7 ZNF250 C9orf40 PLXNA3 RPAP1 CIC LOC202181 TUBA3C RFNG CDK3 PUS7L CBY1 KIFAP3 OSMR SETD1B SMG9 CYP27B1
PPP6R1 PLCB3 FKBP10 DYSF TNS2 ATP8B2 FGD6 SGK1 VPS33A DNAJC17 TEAD3 KREMEN2 GPR19 ZNF767P GATA6 PLD3 STARD13 SEC61A2 ARHGDIB PGPEP1 CHMP7 LRRC37A2 PYCR3 PLCG2 KAT2A
SULT2B1 DYNC2I1 RP2 PRICKLE3 SP140L SCD5 SEMA4A KIF18B ARHGDIG MBTD1 KCNMB4 FAM131A ATAD3A SLC12A7 CHST10 NUDT13 ZNF266 TMSB15A LMBR1L FBXO2 IFT22

Set: acemetacin-7442
